Screen: Cell-essential genes in PaTu 8902
Species: Homo sapiens
Database: BioGRID ORCS
Description: The 33 cell line GeCKOv2 dataset from PMID:27260156 was re-analysed using the CERES method in PMID:29083409 and this CERES dataset was loaded into ORCS. To identify gene hits at an FDR < 0.05, ORCS estimated FDRs for the CERES GeCKOv2 dataset using customized gold-standard positive and negative sets of genes. The custom positive set included genes essential in at least 90% of cell lines in both the CERES Avana dataset (PMID:29083409) and the 10 cell lines included in Bertomeu et al. (PMID:29038160). The custom negative set included genes essential in zero cell lines from one of the two datasets and in <=10% of the other dataset. Genes scoring among the top 1,500 in >10% and at least two cell lines in either of the following three studies were further filtered from the negative set: PMID:27260156, PMID:27760321, PMID:28162770.
Cells: PaTu 8902 (Cancer Cell Line)
Setup: Timecourse, 21 Days
Phenotype: cell proliferation
Library: GECKO v2 (CRISPRn, knockout, Cas9)
Format: Pool, negative selection
Genes scored: 17627
Analysis: CERES
Hit criterion: Score.2 (FDR) < 0.05
Study: Aguirre AJ (2016), PMID 27260156

Hits (1757):
BUD31, UBE2I, CCNA2, POLR2C, NOP16, RPS19, HNRNPU, AFG2A, POLR2D, PES1, WDR82, KPNB1, RBM39, ISY1, MYC, PLK1, SFPQ, RPL3, RPL38, SMU1, RPL18, BRF1, CDC23, ALDOA, LONP1,
CTDP1, ATP6V0C, ISG20L2, POLR3A, RPL13A, PRPF38B, PRPF19, NUTF2, IMP4, RFC5, CPSF2, DARS1, RAN, POLR2E, RPL9, CCT4, XAB2, CCT8, DHDDS, TCP1, PSMA6, GMPPB, MAD2L1, FBL, EIF3D,
SF3B1, RPL32, TICRR, RPS11, DDX41, TAF1B, RPS5, VPS28, RPLP0, HEATR1, DTYMK, SNRPD1, SKP1, RMP64, LSM11, UBL5, EIF2B2, GAPDH, CLEC18C, TRAPPC8, CDC16, PSMB4, POLR3H, PCNA, SPATA31A7,
MTOR, ATP6V1B2, DHX15, LSM2, RPL23, NLE1, AK6, POLR1B, SNRPF, MED8, POLR1E, POLR3B, PMPCA, KNL1, RSL1D1, PSMA5, EIF3I, RPL34, SBNO1, PAK1IP1, PPP4C, NELFB, DNM2, VCP, CHMP2A,
PSMB3, SPC24, ERCC3, DBR1, TRMT5, NAA30, PTPMT1, SMC4, NOP58, POLR1H, SCD, DTL, WDR33, EFL1, PRIM1, RNPS1, SNRPC, RACK1, WDR3, RPS13, ARIH1, HARS1, RBM25, CTAGE8, PKMYT1,
RPA1, VPS25, COPA, BIRC5, NUP85, GEMIN5, NFS1, CHEK1, RRM2, ECT2, SART3, ENO1, NPAT, RFC3, EIF2S1, UBE2M, TRAPPC1, RPF2, LSM7, AP2S1, DDX21, UBA52, NCAPG, GAR1, RPS18,
RTCB, SF3B5, NFYC, ANAPC2, RIF1, RPL37A, RAD9A, MED30, NUP93, RPL12, UBA3, SNRPA1, SHQ1, SNUPN, RPA2, RBX1, DCAF13, GOLGA8N, POLE2, YARS1, SMARCA5, HAUS3, RPS28, SF1, RPP14,
CDC7, SNRNP25, NRF1, RBBP4, CPSF3, GTF3C1, METTL14, IPO13, MAX, SYMPK, ECD, PSMB1, WDR43, RPS20, TMA16, HAUS1, UPF1, PSMD12, SRSF10, PABPC1, POLR2L, CMPK1, NUP133, NAA25, EIF6,
HINFP, RCC1, RANGAP1, DDX49, TBC1D3F, NDOR1, FURIN, CCT2, PPAN, LARS1, PDRG1, PHAX, RPS24, SMC6, BCAS2, POLR3E, ASH2L, PSMA4, SMC2, MRPS21, GTPBP4, CIAO2B, PSMB7, EIF2B5, PRPF8,
PSMD1, SNRNP70, ANAPC4, RBBP6, NOP2, SRP9, FNTB, TPX2, PSMA1, TSR1, RPL6, MIOS, RPL11, COPS4, ABT1, SNRPG, CTU1, COPB2, PCBP2, DDX20, GNB1L, RIOK1, DHX9, NAA20, CRCP,
CDCA8, SRSF3, RPS16, TP53RK, EIF2B4, TSEN54, TOMM22, RPL36, RPL4, SCAP, DBF4, KRAS, TUBGCP4, KIF23, HNRNPL, PTPN23, COPE, RAD51, TMX2, SPC25, TSG101, CDC45, HSPE1-MOB4, WDHD1, PSMD8,
RPS10, CUL2, ELP6, PSMB5, VARS1, CHMP7, DDX59, RBM14, GNL2, RPL27A, CHAF1B, PSMC3, IARS2, NIFK, EXOSC10, POLD1, USB1, RPL19, RPAP2, RUVBL1, INTS8, RPL30, RPS15A, PTMA, CENPM,
BRD4, WDR55, HSPA8, PABPN1, POLR3K, TBL3, TAF8, RPL8, TRAPPC3, SF3B4, TRMT112, WDR83, NCAPG2, PPP1R10, EIF1, DHPS, NOB1, DUT, PHB1, ANAPC5, ATP1A1, ACTR2, GLE1, UAP1, ATP2A2,
POLR1C, RRAGC, SEC61A1, CHMP6, RRP9, CAD, SARS1, ARL2, GPN3, FARSA, TUBB4B, PSMG4, WDR59, ACTR3, NSMCE1, NXF1, AGAP5, MCM7, AFM, PRMT1, PSMB2, EMC6, NMD3, WASF2, DHX8,
RAE1, BUB1B, POLR2B, OSGEP, VMA12, PPP1R12A, RABGGTB, LAMTOR3, RSL24D1, DDX10, TUBG1, SUPT6H, PFDN6, FPGS, EIF3B, PFDN2, WDR12, IARS1, SSU72, NPLOC4, ERH, ACO2, GGPS1, RPL26, DAD1,
URB1, NUP153, GFM1, MED26, SRSF1, RMP24, NOP56, FIP1L1, CAPZB, HMGCS1, PSMD14, TRIP13, POLD3, CENPE, H3-3B, NCBP1, EIF4E, GTF2A2, TONSL, DROSHA, SNW1, CDC20, ZCCHC9, RPL24, VRK1,
PRPF39, NUP35, COPS6, BARD1, UFD1, CDC27, SDAD1, RNMT, RFC4, BORA, LARS2, VMP1, ACSL3, GBGT1, RTF1, XPO5, PCID2, U2AF1, SEM1, U2AF2, GINS3, CIAO1, NVL, SGO1, PRPF38A,
WDR74, GTF3C4, RPS21, SNU13, NAE1, SACM1L, ELL, PDCD2, POLD2, UBA2, PSMA7, RPL37, ARF4, CENPL, KIF14, ACTR6, KAT8, PFN1, RPP38, ATP6V0D1, NAA50, RPL7, REV3L, HUS1, CPSF4,
GINS1, MED9, SRP54, PSMC4, PHB2, SF3A3, INCENP, SRSF11, SPCS3, NEDD8, SNAP23, XRN1, VPS4A, CMTR2, ST20-MTHFS, RPL13, NASP, DMAP1, PCBP1, H3C14, AHCY, HYOU1, VPS72, DONSON, NIPBL,
CENPW, MFAP1, WDR7, TUBB, RAD21, TXNL4A, POTEG, RUVBL2, ATG9A, MCM3AP, XRCC6, SKA1, PRELID3B, WDR18, ARPC3, RPLP2, PSMD7, PPP2CA, NSMCE3, UBE2N, SEH1L, RPL15, SRP72, ORC1, MARS2,
METTL16, RRP1, CABIN1, POLR1F, TUT1, LSM4, RPL31, DENR, HSP90B1, EEF2, KIF18A, TRAPPC11, RPL7A, POLR2K, MIS12, SNAPC2, CHERP, YKT6, SNRNP35, POLR2I, VMA22, NOL6, HSPA5, GTF3C3, POLR2A,
CKAP5, GFER, GRPEL1, EXOSC2, NHLRC2, ANAPC10, RPA3, TIMM23, KIF11, RPL27, RPL35, PWP2, HEATR3, TPI1, CSTF1, IPO9, PSMA3, RPS8, NAA15, PPP2R1A, NSMCE2, SRSF7, DDX27, DHX36, NOM1,
SMG7, EIF3A, MED20, MRPL10, PEDS1, MEPCE, CIAO3, COPB1, GTF2H3, ELP2, MCM6, SPOUT1, DHFR, NUP54, VHL, TOP2A, SDHC, WEE1, CTCF, PRPF6, INTS2, SAMD4B, SMNDC1, MCM4, PKM,
COASY, ERCC2, UTP4, AAMP, YJU2B, MED7, PUF60, INTS15, INTS9, PCDHGA4, GPN2, STT3A, CACTIN, RPL18A, MED11, CINP, RANBP1, H4C15, PFDN5, VPS13D, PSMD2, AGAP6, RRP36, ALG2, STX18,
PPIL2, ARMC7, GTF2B, UTP20, LSM8, ZBTB17, HYPK, ELOB, ATP6V0B, MED4, YY1, LETM1, SFSWAP, LRR1, PRPF31, BMS1, BUB3, GINS4, DDB1, DIMT1, EIF2B1, TRIR, MAD2L2, DDX24, UTP18,
HSCB, CDC73, HNRNPC, TAF12, UTP3, ELP5, TADA3, MED31, PPWD1, NOL11, NUP62, NUS1, DYNLRB1, NIP7, RPS15, CNOT2, RRAGA, COG1, TRIM37, QARS1, ARPC2, EIF5B, SUPT16H, EIF5, NSF,
GOSR2, ORC6, PNO1, EBNA1BP2, METTL1, CDC123, RBBP5, CDIPT, H3C13, TAMM41, E4F1, TAF10, POP7, CARS1, TTF1, PIK3R2, NUCLEOLIN, PTPA, MED17, ZNF407, DDX5, CDK1, RBM17, ASF1B, CFAP298,
WDR70, DHX33, CIT, RRM1, SRSF2, CSE1L, FARSB, GNL3, TNFRSF13C, UBE2K, WDR77, UBA5, TNPO3, SDE2, EIF2B3, EXOSC6, BYSL, CERS1, ELOA3BP, GABPA, CCNH, HJURP, TAF13, MED6, MCM5,
KANSL1, ARPC4, DPH6, MAK16, CCDC12, SLC39A10, SS18L2, AHCTF1, SNRNP27, CNPY2, SNF8, EWSR1, GUK1, EXOSC8, RPS27, CMTR1, PPP1CB, POLR2H, DNAJA3, UBR4, SRSF6, KARS1, CNOT3, KIN, MDN1,
TARS2, HMGA1, PA2G4, MASTL, THOC5, NGDN, DCTN5, USPL1, EMC1, TBP, NUP155, RAB10, KANSL2, CDK2, SRP19, DDX55, EXOSC9, AURKA, IDH3A, ARCN1, USP39, CPSF6, CCNC, PNKP, RPS26,
NAPA, COG4, CFAP20, MED21, NAF1, HNRNPK, POP5, RNASEK, HSD17B4, NDUFAB1, NCAPH, TRIAP1, CEP97, TAF3, PEX10, ALG1, GPS1, WDR75, NOP10, SNRPD3, RPL29, MYBBP1A, CSNK1A1, MVK, MTREX,
SNIP1, DET1, POLR2F, PDCD11, EXOSC5, ILK, PEX12, NAA38, TOP1MT, SF3A1, TXN, IDI1, ARFRP1, NELFCD, RPP21, LIN37, TAF5, NUF2, PMPCB, DYNC1I2, MRPL39, WDR26, TKT, FDX2, UQCRC1,
DDX42, SNRNP200, NOL8, CDK12, RPL7L1, LTO1, SMC3, COPS3, MTRNR2L1, ELOC, TEFM, PRPF3, SMC5, CCT5, MCM3, SLC7A5, UROD, IGF1R, CSTF3, DDX46, FBXO5, DDX47, DDOST, SNRNP40, DHX38,
AIRIM, PGAM1, TOMM20, MRPL18, GFPT1, ZMAT5, SON, GRWD1, PHF12, NUP160, DYNC1H1, FH, SUMO2, TAF11, AHCYL1, DIS3, MRPL53, NOL12, SUPT4H1, HAUS4, EXOSC7, SSB, SBDS, USP18, PREB,
LAMTOR2, ATP6V1H, GPATCH4, TARDBP, ACOX1, OIP5, RPS29, RPS23, VPS29, NOL10, SOD1, PPP1R8, NCKAP1, RPS25, SLC4A7, STX4, CRNKL1, ELP3, DNAJB6, TRAIP, TPK1, DPH3, MRPL38, ELAVL1, DHODH,
TLK2, RPRD2, MNAT1, SRRT, PSMC6, NOL9, NCAPD3, SREK1, ANKRD52, ADPRS, POLR2J, NARS1, NOC4L, SLC25A3, TIMM29, HNRNPM, PEX1, SP2, NOP14, POLR3C, EIF4A3, TANGO6, STIL, CDC37, ABCE1,
THOC7, NEDD1, ESPL1, ICE1, RPF1, CHMP3, TSEN34, NUDT21, GTF3C2, CWC22, RPL28, THAP11, TPT1, STRAP, MCM2, NSA2, PSMD6, ATP2B1, STRIP1, PLRG1, DNAJC8, COPG1, HSPE1, KHDRBS1, INTS6,
TCOF1, ZFR, ACTR10, BRAT1, NDC1, RPL17, POLR2J3, SASS6, IMP3, MED18, PRP4K, OR4F4, SARS2, MRPS24, HDAC3, PIGW, BANF1, YPEL5, THOC3, RRS1, MAP2K3, PPP6C, ETF1, METAP1, CYP4F2,
ADAR, VPS33A, CHMP1A, NRDE2, NARS2, CERS4, SGF29, POTEF, PCF11, PGD, CEBPZ, LSM10, ATP5F1A, PTPN11, RPE, PSMC2, EXOSC1, GRHL2, EPRS1, DDX6, COG2, IK, RNGTT, GARS1, NDUFA13,
SF3B6, THG1L, DCPS, CENATAC, H2AC20, DNLZ, NDC80, ZSWIM8, RPL35A, GINS2, RPAIN, POLE, PRPF4, GTF3C5, RRP15, KTI12, LIAS, GET3, ADSL, CENPK, OGDH, CENPC, RFC2, TOMM40, ZFP82,
AASDHPPT, TINF2, NPIPA5, TSLIG1, KDSR, SLC12A7, FBXO42, SF3A2, TFRC, PSPC1, RPS7, EIF4A1, PEX13, PLEKHG2, TAF5L, INTS3, WDR25, LSM3, CWF19L1, YIPF3, UBB, PSMD4, MSTO1, KIF20A, ORC5,
YRDC, PSMG1, TUT7, DAP3, PPP1R15B, CSNK2B, PPP4R2, RNF4, PAXIP1, DNAJC17, UTP25, CUL1, UBIAD1, ELOF1, ZNF830, PELO, EIF3F, RPN2, THAP12, PGS1, SART1, UQCRQ, SNRPB, HECTD1, SOHLH2,
CLTC, EXOSC4, IPO5, MIS18A, AURKB, GGT1, RPS14, MPV17L2, RPTOR, SYNCRIP, COPS8, GSPT1, NFYB, INTS13, EXOC7, EIF3J, TTC4, MRPS11, CDT1, DLD, SLC7A6OS, RPS3A, RPN1, TMED2, SPDL1,
MESD, TRAPPC4, DNAAF10, CCNK, TTC27, TBCA, PSMC5, H2AC12, TICAM2, NDUFS5, COPS2, SCFD1, KRR1, TIPARP, NUDCD3, MTHFD1, PDCL3, IST1, ATP5PB, MRPL23, SNAPC5, TPRKB, VPS51, EIF3G, DAXX,
MRPL57, COA7, H2AC13, IMPDH2, OR4F16, MYH9, NUP88, DUSP12, POLR1D, RTF2, SSRP1, SEMA6B, ARGLU1, ATXN7L3, PMVK, GPR61, PRPF40A, RPL5, MED15, LIN52, HMGCR, TBCC, ACTL6A, SMARCAL1, CCT3,
PYROXD1, HIKESHI, SLC25A19, FCF1, NMNAT1, EEF1G, CYB5B, MRPS6, FDXR, PAM16, HAUS8, SETD2, TRMT6, IPO7, GEMIN6, HEMK2, BDP1, ALDH18A1, CDK9, RPLP1, PDE4C, SLC38A2, SEC61G, SOX9, MAT2A,
FSAF1, CEP57, SYS1, KAT7, MRPL42, POLR2G, MYLIP, NMT1, DDX18, SP1, PPIL4, ELP1, TMCO6, MYBL1, BRI3, CERS2, GBF1, IL1B, RFK, USP22, ATF4, TEX10, VARS2, TFDP1, MRPL34,
PFDN1, XRCC3, SNRNP48, PDPK1, STIP1, CENPN, ACTG1, RPS12, SMARCD1, TCERG1, DDX52, ITGA3, NUBP1, CTR9, SUGP1, ZZZ3, SUPV3L1, TELO2, SRRM1, RHOF, RAC1, FOXD4L4, CTU2, NUTM2A, RAB3A,
ANAPC11, TIPIN, SNRPD2, DCP2, TTI2, HID1, NELFA, SCYL1, PCDHA1, TPR, ADAT3, SLC25A26, JKAMP, HSPD1, LAMTOR5, DGCR8, NUP58, BRCA1, UBE2Q1, MINDY1, UFM1, CYFIP1, EIF2S2, FAU, YBX1,
RBM8A, METTL3, THOC1, TRRAP, ISCU, PRUNE1, ISCA2, TAF1A, EP400, UNC119, SENP6, DNM1L, LIPT1, PRDX2, REX1BD, TFAM, ACAA1, PISD, LTV1, BAK1, GEMIN2, PPIAL4C, TUBGCP6, LIG4, LRP5,
UPK1A, BCLAF1, H3C2, XRCC5, URB2, SOD2, SF3B3, TARS1, CA5A, DLX3, MYO1F, PSMD3, COG3, RFX5, ATP6V1A, PIK3C3, MLX, PROCA1, SETD1A, RBM14-RBM4, MYL12B, GRAP, CDK6, DDX19A, TTK,
H2BC18, PEX2, GTF2H2C, PPP2R5D, RTBDN, TSEN2, SPRTN, TWNK, EIF4G2, EFTUD2, DDX54, NRBP1, USP17L5, UBE2H, RHOA, CWC25, PFAS, AP2M1, PPM1G, HNRNPH1, XRCC2, SREBF1, KATNB1, SRFBP1, HIRA,
NSMCE4A, SAP30BP, ELAC2, EGFR, TRMT10C, TUBGCP3, GAK, NUP43, HSPA9, MRPL54, CFLAR, NBAS, RBM22, ZNF574, SEC13, RPL14, CRKL, ALG10B, PNPO, REXO1, ATP5MF-PTCD1, PDCD2L, USP5, EIF5A, DPH5,
RHEB, MRPS18A, TEDC1, GABPB2, POLRMT, UFSP2, BRF2, FANCL, ZNHIT6, YEATS4, GMPS, MRPS18C, EIF4G1, ABCF1, CALM3, MED22, YARS2, RIOK2, DDX17, VPS35, PPARG, MDC1, CHORDC1, PSMC1, MTRNR2L3,
SDHD, SMIM5, FARS2, PPAT, GCN1, SPRR2B, SIRT4, RPS3, PLEKHO1, SEC11A, RAB35, NOP9, MRPL47, GMNN, LCE1B, TAF2, USP36, AMD1, TMEM258, DDX56, FTSJ3, UPF2, RBM18, GGTLC1, LPO,
PLA2G1B, NXT1, AMIGO1, WDR24, MED27, RPSA, MRPS28, NCBP2, ANKHD1-EIF4EBP3, MRPS10, CDC26, ADO, RAB43, PNN, SF3B2, LRRC2, CARS2, MBTD1, FIS1, PRPH2, ALG11, COX6C, KCMF1, GPN1, TRIM6-TRIM34,
ACTB, STPG3, EPX, EIF3E, AGPAT2, PGGT1B, KAT5, GPATCH8, ATP6V1G1, TMA7, NOC2L, PLVAP, TTI1, ZNF335, PTTG1, ZPR1, DHX35, AP3B1, FKBPL, ATL2, MRPL36, ROMO1, GTF2A1, HARS2, NHP2,
LCE1A, CENPH, BCS1L, PPP1CA, MRPS14, UBE2C, POMP, POLR3GL, RBM42, FBXL12, TAF6L, HIGD1B, MRPL45, KEAP1, HROB, WNT9B, GART, INTS1, ANKLE2, SPNS1, YJU2, IREB2, EEF1B2, PPCDC, FDPS,
YTHDF2, ZNF665, MAP3K11, VPS54, CDKL3, CLP1, KANSL3, ANAPC1, ZNF143, NUFIP1, UQCR10, SUDS3, NAPG, USE1, COG8, PLEK2, AARS1, TRAPPC5, SIN3B, MTRR, WARS2, TOPBP1, NDUFB10, MED29, NOP53,
MRPL40, MRPL12, DESI1, BTAF1, APH1A, NOTCH2NLA, GCDH, MAU2, ATP1B3, C19orf53, PRAMEF14, DPAGT1, PGP, MARS1, RALGAPA1, MED23, TFB2M, ALG14, DIDO1, DNASE2, PPIL1, SPTLC2, WTAP, NELFE, FMC1-LUC7L2,
DDI2, TIMM50, USP37, DCTN2, ARL10, GRK2, EFNA3, CHRNB2, GTF2H4, KLF1, LAMTOR4, RUMY1, COA5, RBM28, FEN1, CDH1, TLCD1, RIOK3, RAF1, TUBE1, GNPNAT1, NR1H2, P2RX7, HOXB6, RPP40,
EGLN2, PTP4A1, ATP6V1E1, JUNB, TSR3, UTP15, SPATS1, OLA1, PSMG3, DAND5, TACC3, BAP1, CHD4, TTC1, TBX21, SUPT5H, KHSRP, STXBP3, ISYNA1, ISG15, TLN1, RAD1, OXCT2, SNAPC4, SIPA1,
AFG2B, PRC1, CCDC169, WDR73, TBKBP1, CDC25B, GJB2, HS6ST1, FAM124B, YWHAE, RACGAP1, UBE2S, PWP1, GJA3, EPOP, IRS2, CLCC1, IGSF3, LCE2D, PLK4, URGCP, STX5, RMI1, PCSK7, COMMD3,
ASNS, MLH1, BCCIP, BCAS3, ZNG1E, UBE2L3, GPHRA, FNBP4, DNAJB1, GTF3C6, RBM12, INTS10, DNTTIP2, MTX2, RPL23A, ARRDC2, ZNF34, DRC5, HOXB13, RPL36AL, CYP4B1, PIAS3, SLTM, GATAD2A, TRIM74,
TXNL4B, ESS2, CUL3, SPOP, BUB1, MRPS30, DPM3, SAP18, FBN3, FLII, MRPS12, XPO1, ABTB3, RPL17-C18orf32, CLK2, GEMIN7, DDX39B, ELP4, BLM, GTF2E2, HTRA2, PTCD3, PTK7, ADSS2, FAM86B2,
TIMM44, CNOT1, DAZAP1, YEATS2, MRPL44, MEAF6, EXOSC3, KRT17, THBS3, FRG2, PRPF18, C17orf58, RHPN1, TRNT1, COQ2, PRELID1, ATIC, TSSK2, TSPAN16, NR2C2, PHPT1, VIRMA, PAF1, PAICS, GNAT1,
GPS2, MRPL33, IL1R2, CEP152, NAMPT, MRPS23, METAP2, SPG21, LCN12, OR11H4, STN1, FUT8, NEMF, SCNM1, RNF25, SH2B1, GHSR, RPS17, TIMM10, KDM2A, MRPL21, FXN, USP7, DSN1, MED1,
MRPL30, NUP205, WARS1, BID, ZNF93, LENG8, FLVCR1, ZNF721, FOXM1, NACC1, TBCD, ZNF705G, PHF5A, ARID5A, AKIRIN2, TMEM106A, PSMG2, RARS1, HNRNPAB, HAUS5, RPS27A, CUEDC1, MTIF2, NDUFB4, PMF1,
KNSTRN, U2SURP, PPRC1, PSD4, HOXD13, RPS9, NUMA1, HNRNPD, DDX51, CLCNKA, CFL1, ZNG1F, CALR3, RND2, TMEM41B, SRPRB, CD151, CAMK2B, CAP1, GEMIN4, PCDHA8, ADGRE3, SMPD3, TADA1, WDR46,
YTHDC2, GMFG, CCT6A, ENTR1, CYB5R3, AKIRIN1, LYPLA2, COL6A1, CCDC59, KMT2B, PDZK1, NUDT4, KRTAP9-2, LCE3D, SPCS2, GGTLC2, ANAPC15, RNF26, PLGLB1, SRRD, DNAJC21, NOPCHAP1, POLR2M, EED, SERPINI1,
PCYT1A, TMEM79, CTPS1, KLC4, CCDC86, BET1, SCO2
